# Rna-Seq Mouse Duodenum GSE141985 2

Organism: Mus musculus
Source: Enrichr library RNAseq Automatic GEO Signatures Mouse
Set type: genes differentially expressed between conditions of a GEO RNA-seq study

Up-regulated or higher (250):
Irf5 Zfp790 Slc7a6 Uhrf1 Bach2 Gm45062 Taf4 Eml2 Arid3a Ccdc80 Gm14735 Vtn Zfp788 Ccr2 Sdr42e1 Lacc1 Cdc42bpg Zfp950 Stil Nrp2 Ttc14 Ldb2 Crybg3 Aldh1a2 Tcim
D630003M21Rik Adamts10 Hs3st3b1 Exog Runx2 Fan1 Rgs1 Gpr137b Tgfbr3 Mtrr Zfp408 Cep85l Dipk1a Srpk2 Kifc1 Rftn1 Kif19a Cd79a Ssc5d Nup107 Svep1 Dennd4b Col13a1 Wfikkn2 Scarf2
2610005L07Rik Zfp658 Arrdc2 H2-Q5 Ripor2 Sik2 Gramd1a Zfp976 Herc6 Dkc1 Hip1 Zfp473 Polh Zfyve26 Tlr7 Aqp9 Zfp612 Arhgef28 Ahrr Zfp12 Atf3 Gm19684 Dcp2 Bdkrb2 Mrip-ps
Bhlha15 Ackr5 5830417I10Rik Akap8l Cntrob Ccdc77 Pola1 Lrrn2 Rab7b Parp1 Psg16 Kansl2-ps Mmp13 Gm17709 Kcnj2 Hinfp Nfrkb Rmp64 Gm44715 Gria3 Tmem131l Kctd3 Zbtb26 Dnmbp B4galt7
Slc41a1 Brd3 Piezo1 D930048N14Rik Col24a1 Polq Hdac7 Camsap2 Osmr Sh3pxd2b Acp3 Col16a1 Hdhd5 Abcc5 5330438D12Rik Cbx7 Madd Lmcd1 Ccdc88c Ptk7 Penk Trmt2a Ggt5 Adgra2 Nolc1
Mmp19 Clec3b Wdfy4 Nuak1 Tln2 Nrg2 Pear1 Alyref Rcl1 Csf1 Hrh2 Mysm1 Gm20518 Zfp808 Cbx6 Pank4 Pkp1 Lrig1 Arhgap20 Cep97 Tctn1 Gm42878 Tasor P3h3 Pde4b
Proser1 Defa36 Fbxo21 Ptpru Slc25a33 Iffo2 Lamc3 Mib1 Creld1 Tc2n Tnfrsf1b Zfp335 Robo4 Gm2420 Zfp316 Plch2 Trpv4 H2-T13 Kin Tll1 Fli1 Tchp Cdh19 Ntn1 Inmt
Rasal3 Rps6ka2 Btbd3 Pkdcc Ppp1r15a Cpsf6 Dock4 Myzap Hdac5 Rev1 Fcgr3 Stx17 Cd177 Nfkbid Loxl2 Gcc1 Runx3 Prdm10 Zfp407 Prkab2 Sptssb Ercc5 Abtb1 Zfp966 Angpt2
Mettl25b Hpgds Sned1 Efemp1 Cdyl Sh3bp4 Col5a2 Urb1 Zgpat Tmem132a Cep135 Wdr59 Nck2 Sp140l1 Edn2 GM21962 Bag2 Nek10 Hars2 Phlda1 Gnl3 Hey2 Ccdc125 Ipo8 Enpp6
Traf5 Adam12 Adamts14 Serpina3n Ticrr Git2 Cdc6 Nod1 Zfp41 Rpl17-ps8 Gml2 Gli1 Myo9b Qtgal Prrc2b Vsig2 Mtbp Dclre1c Zfp933 Zfp507 Clstn2 Wdr91 Osbpl11 Tmie Golga2

Down-regulated or lower (250):
Igkv5-37, Dnajc25, Mybpc2, Igkv3-7, Tfpi2, Cep15, Tnfrsf10b, Pxmp2, Cpn2, Pin4-ps, Ccnjl, Chuk, Pstk, H4c8, Slc66a1, Bmal1, Lancl2, Atg4a, S100a13, GM21967, Ttll12, Slc5a12, Ap4s1, Gm7286, Igkv13-85,
Hsd17b2, Trdmt1, Cyp2c38, Gm20730, Srr, Iqcg, mt-Co3, Cyp2u1, Plscr2, Slc25a14, Fam221b, Igkv1-99, Tbc1d7, Ppil3, Cd209a, Samd4, Rras2, Slc5a4b, Dhrs9, Rbp4, Erhrt-ps, Gm12350, Thoc6, Gtf3a, Tmem260,
Siae, Gm4149, Pigl, Sft2d1, Cyp2j9, Gm10039, Rps15a-ps7, Cd59b, Igkv1-88, Gm12693, Gm14148, Etfrf1, Tnnc2, Gm10221, Alg14, Tmem144, Gm13736, Cenpm, Cops3, Nts, Mylk3, Snca, Dkkl1, Magt1, Ighv1-59,
HIST1H2AP, Gm2451, Siral2, Psat1, Tldc2, Rab33b, Cyp2c23, Gmpr2, Rpl9-ps4, Zfp429, Gamt, 3110070M22Rik, Cox6a2, Mptx1, Gcg, Rhebl1, Rpl17-ps9, Carnmt1, Plscr4, Ubfd1, Smpx, Rpl31-ps8, Tmem38a, Gm2308, Tmlhe,
Trbc1, Gm10177, Lypd1, Gm6433, Igkv3-4, Arl13b, Sf3b6, Ltb4r1, 1810010H24Rik, Fem1b, Bmp3, Mzt2, Gsdmc4, Gyg1, Mrpl35, Gm11560, Gm8343, Atpaf1, Smim26, Ntn4, Cryab, Mmd, Samtor, Acyp1, Upk1b,
Slc27a5, Mplkip, H4c3, Mtus2, Adh7, Gm14760, Fbxw4, Mcpt2, 4933415A04Rik, Bcl2l15, Slc47a1, Desi2, Ptk6, Gm42814, Gm13092, Lrrc28, Mrrf, Igkv12-89, Kcns3, Siglecf, Mbl2, Snap47, RP23-220F20.2, G6pc1, Tmem192,
Mtx2, Eid1, Plpp6, Elovl7, Cyp2r1, Pex10, H2ac13, Gm43218, Mgat4c, Gng11, Igkv4-73, Ubb-ps, Mrpl48, Ighv9-1, Alox5, Samd14, Enpp7, Gpc4, Cfl2, Aspdh, Nutf2-ps1, 0610009L18Rik, Gm13935, Igkv8-26, Hgsnat,
Arc, Ccng1, Gm15515, Tusc3, Tyw5, Ddah1, Prrx1, Tex12, Prps1, Gm6158, Sprr2a3, Rpsa-ps1, Gm12918, Mcoln3, mt-Atp6, Adgrd1, Retnlb, Gm10288, Snph, Sack1f, Ltap1, Itpr1, Nucks1, Exoc6b, Baat,
mt-Co2, Gm8624, Igkv4-62, Golph3, Rsph3b, Ighv1-43, Tnnt3, Fam149b, Mcoln2, Dusp28, Pitx2, Srek1ip1, Dpm1, Gm8730, Gm5786, Arsg, Cetn2, Ms4a12, A130051J06Rik, Cstf2t, Igkv3-9, B3glct, Rpl19-ps11, Myh4, Lrrc27,
Oas1e, Gm12892, Gpr151, Fancf, Ccdc177, Frat1, Slc35b3, Cd55, Gm7860, Sacm1l, Uchl3, Rpl10a-ps1, Timmdc1, Alas2, Gm8317, Mthfsl, Agpat5, Serpina1e, Mindy3, Tppp, Tmem222, Igkv14-100, Ovca2, Pou2af2, Tnfrsf23

Study: GSE141985
